Organism: Homo sapiens
Source: Enrichr library LINCS L1000 Chem Pert
Set type: genes differentially expressed after treatment with a drug or compound
Resource: https://clue.io/

Up-regulated or higher (119):
- AAMDC (adipogenesis associated Mth938 domain containing)
- ACO2 (aconitase 2)
- ADAM17 (ADAM metallopeptidase domain 17)
- ADCY2 (adenylate cyclase 2)
- ADCYAP1 (adenylate cyclase activating polypeptide 1)
- AGO1 (argonaute RISC component 1)
- AMACR (alpha-methylacyl-CoA racemase)
- AOX1 (aldehyde oxidase 1)
- API5 (apoptosis inhibitor 5)
- APOF (apolipoprotein F)
- APRT (adenine phosphoribosyltransferase)
- ATN1 (atrophin 1)
- ATP1B1 (ATPase Na+/K+ transporting subunit beta 1)
- BAP1 (BRCA1 associated deubiquitinase 1)
- BIRC2 (baculoviral IAP repeat containing 2)
- C1RL (complement C1r subcomponent like)
- CALD1 (caldesmon 1)
- CAPG (capping actin protein, gelsolin like)
- CAPN1 (calpain 1)
- CASP6 (caspase 6)
- CAV2 (caveolin 2)
- CBX4 (chromobox 4)
- CCKBR (cholecystokinin B receptor)
- CCNA2 (cyclin A2)
- CCND2 (cyclin D2)
- CCR9 (C-C motif chemokine receptor 9)
- CD44 (CD44 molecule (IN blood group))
- CEP68 (centrosomal protein 68)
- CEP76 (centrosomal protein 76)
- CFH (complement factor H)
- CLU (clusterin)
- COPZ1 (coat protein complex I subunit zeta 1)
- COPZ2 (coat protein complex I subunit zeta 2)
- CRTC1 (CREB regulated transcription coactivator 1)
- CSF3R (colony stimulating factor 3 receptor)
- CYP2E1 (cytochrome P450 family 2 subfamily E member 1)
- DBP (D-box binding PAR bZIP transcription factor)
- DCAF11 (DDB1 and CUL4 associated factor 11)
- DDR2 (discoidin domain receptor tyrosine kinase 2)
- DDX4 (DEAD-box helicase 4)
- DECR2 (2,4-dienoyl-CoA reductase 2)
- DENND2A (DENN domain containing 2A)
- DIRAS3 (DIRAS family GTPase 3)
- DKFZP434A062 (uncharacterized LOC26102)
- DLAT (dihydrolipoamide S-acetyltransferase)
- EBP (EBP cholestenol delta-isomerase)
- EGFR (epidermal growth factor receptor)
- EI24 (EI24 autophagy associated transmembrane protein)
- ELP4 (elongator acetyltransferase complex subunit 4)
- ENDOU (endonuclease, poly(U) specific)
- ENSA (endosulfine alpha)
- ENTREP3 (endosomal transmembrane epsin interactor 3)
- EPOR (erythropoietin receptor)
- ETV2 (ETS variant transcription factor 2)
- EXD3 (exonuclease 3'-5' domain containing 3)
- FABP2 (fatty acid binding protein 2)
- FASTKD2 (FASTK mitochondrial RNA regulator 2)
- FBXO9 (F-box protein 9)
- FCER1G (Fc epsilon receptor Ig)
- FDFT1 (farnesyl-diphosphate farnesyltransferase 1)
- FGFR2 (fibroblast growth factor receptor 2)
- FOXI1 (forkhead box I1)
- FRS2 (fibroblast growth factor receptor substrate 2)
- FUBP1 (far upstream element binding protein 1)
- FZD5 (frizzled class receptor 5)
- GAR1 (GAR1 ribonucleoprotein)
- GDPD5 (glycerophosphodiester phosphodiesterase domain containing 5)
- GGCX (gamma-glutamyl carboxylase)
- GNL3L (G protein nucleolar 3 like)
- GOLGA2 (golgin A2)
- GPER1 (G protein-coupled estrogen receptor 1)
- GRIK1 (glutamate ionotropic receptor kainate type subunit 1)
- GTF2E2 (general transcription factor IIE subunit 2)
- GTF2H3 (general transcription factor IIH subunit 3)
- H2BC8 (H2B clustered histone 8)
- HNRNPM (heterogeneous nuclear ribonucleoprotein M)
- HSPA1L (heat shock protein family A (Hsp70) member 1 like)
- HTR5A (5-hydroxytryptamine receptor 5A)
- IFNGR1 (interferon gamma receptor 1)
- ITGBL1 (integrin subunit beta like 1)
- IVD (isovaleryl-CoA dehydrogenase)
- JAG2 (jagged canonical Notch ligand 2)
- JMJD7 (jumonji domain containing 7)
- JPT2 (Jupiter microtubule associated homolog 2)
- KCNK5 (potassium two pore domain channel subfamily K member 5)
- KDM4B (lysine demethylase 4B)
- L1CAM (L1 cell adhesion molecule)
- LCOR (ligand dependent nuclear receptor corepressor)
- LEPR (leptin receptor)
- LETM1 (leucine zipper and EF-hand containing transmembrane protein 1)
- LMX1B (LIM homeobox transcription factor 1 beta)
- MIA2 (MIA SH3 domain ER export factor 2)
- MIR9-1HG (MIR9-1 host gene)
- MLEC (malectin)
- NMT1 (N-myristoyltransferase 1)
- NR0B1 (nuclear receptor subfamily 0 group B member 1)
- NR0B2 (nuclear receptor subfamily 0 group B member 2)
- NRG1 (neuregulin 1)
- PAGR1 (PAXIP1 associated glutamate rich protein 1)
- PGAM1 (phosphoglycerate mutase 1)
- PLPBP (pyridoxal phosphate binding protein)
- PNP (purine nucleoside phosphorylase)
- PRG4 (proteoglycan 4)
- PRR14 (proline rich 14)
- PSPH (phosphoserine phosphatase)
- RAD50 (RAD50 double strand break repair protein)
- RELB (RELB proto-oncogene, NF-kB subunit)
- SLC27A3 (solute carrier family 27 member 3)
- SMNDC1 (survival motor neuron domain containing 1)
- SRSF11 (serine and arginine rich splicing factor 11)
- SUB1 (SUB1 regulator of transcription)
- TAF1A (TATA-box binding protein associated factor, RNA polymerase I subunit A)
- TDRD3 (tudor domain containing 3)
- TRIM13 (tripartite motif containing 13)
- UBQLN2 (ubiquilin 2)
- WSB1 (WD repeat and SOCS box containing 1)
- YME1L1 (YME1 like 1 ATPase)
- ZNF821 (zinc finger protein 821)
- ZNF83 (zinc finger protein 83)

Down-regulated or lower (150):
AAGAB, ABCC3, ABHD2, ACOT13, ACTA1, ACTB, ADAM5, ADCY1, ADGRE3, ADRB1, ADSS2, AGK, ALOX12, ALOX12B, AMBRA1, AMD1, AMH, ANKLE2, ANXA3, AP1M2, AP4S1, APAF1, APP, ARHGAP26, ARHGDIB,
ARL1, ARSB, ASB1, ASNS, ATP5MJ, BATF, BCAR3, BTC, BTN3A1, CACFD1, CALML4, CALR, CCDC33, CCNF, CD40, CD47, CD6, CD84, CD86, CDC123, CDC14A, CDC16, CDKL5, CENPA, CES3,
CETP, CHEK1, CIC, CILP, CLDN9, CLTA, CLTCL1, CNOT4, CNOT6, COL11A2, COL4A6, COL5A1, CREBL2, CSNK1A1, CYP2D6, DAXX, DBN1, DCAKD, DEGS1, DLK2, DNAJC9, DSG2, DSN1, DUSP3, EED,
EFNB1, EGFR, EIF3H, EIF4EBP1, EIF4G1, ELF5, ELMO1, ERLIN1, ETS2, FAM215A, FANCI, FERMT2, FGF18, FOLH1, FRAT2, FRMPD4, FUBP1, FXYD3, GABPA, GABRG2, GAP43, GAS7, GDF2, GFI1B, GGTLC2,
GK, GMIP, GNAO1, GNAS, GNB3, GOLGA7, GPATCH3, GPR25, GPX7, GRK3, GTF2A1, GTPBP4, GUCA2B, GUCY1A2, H2AC8, H2AZ2, H2BC5, H2BC9, H3C11, HAMP, HBS1L, HROB, JMJD6, KIAA0319L, LAGE3,
MACF1, MBNL2, MTNAP1, MYL9, NPEPL1, NUSAP1, OXCT1, PAFAH1B3, PIP4K2B, PKLR, PPIC, PSME2, PTPRC, REEP4, RPN1, RPS6KA1, RRS1, SACK1E, SNCA, STAT5B, TENT5A, TFDP1, TIMM17B, TRAM2, ZC2HC1C

Gene list: CPC016 MCF7 24H-pi 828-10.0
